Set: CPC014 HA1E 6H-s1017-10.0
Species: Homo sapiens
Database: Enrichr library LINCS L1000 Chem Pert
Set type: genes differentially expressed after treatment with a drug or compound
Resource: https://clue.io/

Up-regulated or higher (62):
ATP6V0E1, NSUN5, ANXA2P1, FZD9, NOTCH1, DSG2, PAGR1, ANXA2P2, OTOF, VIPAS39, PID1, CRB1, ASRGL1, CRBN, CCL25, ASGR2, CXCR4, ZWILCH, ITGB5, CYP1A2, MLNR, IFT122, ZC3H7B, WASHC3, APOE,
CCKBR, PTK2B, ATP6V1E1, C2CD5, IGHM, APOC4, MEIS3P1, SMC1A, DCAF11, APOBEC3A, HADHA, DECR2, EHD2, APOBEC3B, ITGA5, NCR3, MT1G, LOXL1, PDGFRA, KAT8, NBR1, FLJ42627, CAPN10, MBNL1, CBLL1,
CLPX, ACBD3, COX7A2, HUS1, ACO2, NAXD, ANGPTL4, CD55, ZKSCAN4, SNCA, MTMR7, MAP2K2

Down-regulated or lower (77):
CCDC181, GPAA1, SH3BP5, F11R, BHLHE40, CHRNG, ATP1A1, TERF2IP, URI1, CREB1, FAM149B1, HLA-DMA, EIF5A, HDAC6, PSMB10, ATXN2L, XBP1, NRCAM, PSMD9, CLDN7, CBX8, COBLL1, ATP6V0E1, SMNDC1, RAI14,
CARMIL1, ARHGAP25, ADM, ZNF821, ABCA6, ARL4C, ZNF83, CD80, ANKRA2, CALM1, AOX1, ASAP3, NALF2, BLCAP, EIF2B3, RSRP1, LINC01565, SLC5A6, IKBKB, CD24, CENPS, CDC40, HBB, IMPG1, SGF29,
CLEC7A, CEP290, CHMP1B, CCL5, DDR1, EHD1, ATP2C1, FAM153A, CHD7, KCNJ16, GAR1, ABCA5, PDE4DIP, RUVBL1, ZNF862, RPP38, EHMT1, DPT, CLN8, HCN2, NUP62, ASIC2, MISP, AMACR, IKBKE,
CCDC106, AQP1
